Perturbed factor: STAT3 (DataSet_01_184)
Species: Homo sapiens
Database: KnockTF
Method: differential expression after knockdown or knockout of a transcription factor or cofactor; direction is not given

Most changed genes, in the source's order (500):
H19, SERPINB4, NNMT, STAT3, S100A7, CPA4, SLCO2A1, CLCA2, CA9, SERPINB3, KIFAP3, NOTCH3, CPD, S100A8, TMEM123, SERPINA3, HSPB8, GJB6, GJB2, MT1X, CRELD2, CRIP2, BNIP3, PI3, SLC12A8,
HTRA1, STC1, GNLY, CD46, HMGN1, ADAMTS1, KRT14, RAB10, CDK6, MUC1, CA12, CGNL1, SOX18, S1PR1, CNOT6, SLPI, SPAG4, TXNIP, RHOC, PPFIA4, EDN1, SH3BP4, ANKRD1, IL6, HSD17B12,
SLC44A2, CTH, PRSS23, PFKFB4, FOLR3, TGM1, WDFY1, S100A9, CFB, AQP11, CDH3, TK1, MAFB, CELSR2, SSR1, GPX8, GPR68, EPSTI1, MMP13, DUT, MMP7, CYP27B1, RARRES1, BCL3, CYP24A1,
TYMS, MXD1, SFTA1P, ENO2, COPS3, AGFG1, ASAP2, CCN1, CXCL8, FABP5, UBE2J1, CHST15, LOX, PTGFRN, PPP1R2, PLOD2, IL27RA, ATP11B, EDEM1, S100A7A, MCM2, KCTD9, F11R, RRAGC, UHRF1,
CDT1, TOP2A, MMP3, AKR1B15, CBFB, KHNYN, CTSC, DKK1, RAB32, OSMR, SLC2A12, SERPINB1, DSC3, MX1, FAR1, C1S, AHNAK, NBR2, VGLL4, CANX, SCEL, TIMELESS, GNB1L, MT1M, ZNF148,
KRT15, CYP26B1, RNF24, CALHM3, ANG, ANKRD22, TMED5, EEA1, TBL1XR1, CD9, IGSF3, ITM2C, TPI1, TWSG1, RDH10, GRPEL1, H2AZ1, IFI44L, ATAD2, PURB, MCM6, MCM4, TMEM150A, GGCX, FGFR3,
FAM181B, EFNA1, ACTG2, TENT5B, NDRG1, SRPX2, SERPINE2, SERPINB2, CENPU, HSD17B2, KRT16, GINS2, ITGAV, MAL2, DPY19L1, SNCA, SLC39A14, ASPM, GADD45A, H1-0, TAGLN, PDZK1IP1, CYP1B1, HMGB2, AP4E1,
PABIR2, SLC35E1, NR2C2AP, VEGFC, MCRIP1, CDC42SE2, CNIH4, GMNN, CXCL1, PLAGL2, AKR1B10, TRUB1, KRT86, CCN2, ATP6V1B1, HIF1AN, UQCRQ, CKB, P4HA1, PLEKHA7, CCP110, MCM5, GPR180, CD14, LOC154761,
PAPLN, METTL27, SPC24, RETSAT, SLC39A10, ACER3, PLAT, CCNA2, NFIB, CENPF, GGH, XPR1, ANLN, DYNC1H1, MXRA5, KLHL24, ALDH3B2, IRF9, LEPROTL1, CENPK, MT1E, PGK1, E2F2, EEIG2, TTC3,
COL5A1, ECT2, MSH6, MEGF6, MED28, DNMT1, KCTD11, AOC1, TBCE, DR1, DHFR, CDCA5, MRPL16, HMMR, ZNF532, SYTL3, PRRG1, VKORC1, GSS, FJX1, HJURP, CTHRC1, BLVRB, KIF20B, FGFBP1,
RPP40, OAS1, PTGS2, TMBIM6, DNAJB9, FZD4, PBK, FAM162A, KNTC1, SLC25A37, STYXL1, PSME4, H1-10, RND3, ABCB6, GFI1, DPY19L4, SH3BP2, ANXA9, BCL6, ID2, TRIP13, DSN1, CD47, KIFC1,
TMEM45A, RAD51AP1, PDE12, GDF15, NUP160, ACTA2, RB1, IL1B, ARL2BP, SELENOW, E2F7, NKX3-1, NUSAP1, GLS, NT5E, TTL, SPSB2, MCUB, CDCA7, AURKA, FAM149B1, FANCI, RAB38, TXLNA, TUBB4B,
PHGDH, PRC1, H3-3B, ZFAND5, DCBLD2, S100P, RAB34, S100A3, CDR2, CDV3, GLCE, CDC7, RBM23, COL7A1, HRK, NFE2, VTCN1, UBA7, ZBTB43, IVD, SLC38A1, ARL14, SLC35D2, TCTN1, SLC39A8,
LRP11, ADRB2, TNFSF10, MCRIP2, IRX3, PPP4R1, MCM3, UBQLN1, PRKCI, CCNB2, DLGAP5, AURKB, CTDSPL2, MFF, ELF3, CALCOCO2, AUH, UBP1, CKS1B, HEG1, NIT2, VMA22, TPX2, LEMD3, RRP12,
CHAF1B, TTC27, RFC4, ITGA2, NEMP1, CYTH3, DDIT4, UBE2C, XPO4, ARHGDIB, CBX1, NCOA7, CEP55, OLR1, MYO1B, POPDC3, MED20, SUSD2, MCM7, RAD21, CRYZ, IQCK, TMBIM1, OPN3, ANGPTL4,
TMEM79, CSRP2, SCARNA18, PSMB2, MOCOS, SEMA4D, LIN9, GPC1, MSC, TFAM, ACVR1, MRPL15, PSEN2, RPL23A, KPNA1, EMP1, RAB11FIP2, DPYD, IFFO2, ANO1, DONSON, TMEM158, SMNDC1, INPP4B, SERPINB13,
PLAC8, KLHL8, ALG1L1P, OGFRL1, RNASE4, LRATD2, GLIPR1, AHCY, NAA60, DPH5, RBM25, MAP3K20, CYB5R1, FEN1, FOXQ1, KLF6, SUCLG2, FASN, AP3S1, MN1, RRM1, TNFAIP3, SNRPN, NUAK1, A2M,
EGLN3, EEF1A2, CKAP2L, TIMP3, BUB1, ACAA1, NEU1, OIP5, F2R, CCL5, RIMS3, ERRFI1, CUTC, BLCAP, MBNL2, CTXN1, RBM14, ASF1B, SPA17, HABP4, TTK, LTB4R, MAN1A1, ABCA13, PPIA,
ANKMY2, POLQ, LCLAT1, TSPAN8, DUSP10, BRI3, LPIN1, TBC1D7, TSC22D1, SERPINB7, CEBPD, BRF2, VCP, FOS, SNORA61, EID2, GJA1, RAB31, ETFA, SCHIP1, TMEM106C, CASTOR3P, ASS1, C1GALT1, CFD,
RPS7, ARL4A, SGSM2, SLC1A4, SYT1, ANKIB1, WSB1, LOC388588, VAMP3, ZNRD2, PRIM1, TMEM91, BMP2, MPC1, PAQR4, AMTN, TPBG, LDHA, NEK2, MTBP, OVOL2, FNBP1L, ACAT1, NCAPG2, CALML3
